Screen: Cell-essential genes in hTERT-RPE1
Species: Homo sapiens
Database: BioGRID ORCS
Description: Genes with a Scaled Bayesian Factor (BF) greater than 0 were identified as fitness genes (hits) for this cell line in this CRISPR screen. The modified BAGEL analysis computed gene-level BFs by the sgRNAs by averaging them instead of summing them. A 5% FDR threshold was used.
Cells: hTERT-RPE1 (Retinal Pigment Epithelium Cell Line)
Setup: Timecourse, 14 Days
Phenotype: cell proliferation
Library: Human CRISPR Library v.1.1 (CRISPRn, knockout, Cas9)
Format: Pool, negative selection
Genes scored: 17995
Analysis: BAGEL
Hit criterion: Score.1 (Bayes Factor) > 0.0
Study: Behan FM (2019), PMID 30971826

Hits (1252):
RPL38, NDUFC2-KCTD14, UBL5, CLEC18C, H2AC14, SMU1, SF3B6, SNU13, RPL30, POP5, CDK1, RPL8, RPL21, LCE1E, SRP54, MAK16, RPL18A, RPL10A, RPL7L1, RPL6, THOC2, MFAP1, TBC1D3F, RSL24D1, RPS15,
RPL37A, RGPD6, PSMB4, PPIA, PLGLB2, KIF18A, RPL7, SPATA31A3, NOP58, MDM2, PSMA6, FAM86B1, ALG2, RPL15, VCY, RPS7, SNRPG, RPL12, VDAC1, HNRNPL, BCL2L2-PABPN1, RPL13, FARSB, ERCC3, PES1,
PSMA3, TPX2, CHMP2A, EEF2, ANAPC10, RPL31, EIF3B, PUF60, RPS19, ACTR2, SNRPF, ALDOA, POLR2B, KRAS, RPL13A, WDR43, RRS1, POLR3B, RPS5, RPL3, EIF3F, H2BC3, XAB2, SNRPA1, RCL1,
NOP16, TUBGCP4, ARPC4, POLR1F, XRCC6, CRKL, ERH, DBR1, SMC4, CCND1, SEH1L, ARF4, RPL36, ACTR10, NARS1, RPL27A, IPO11, EEF1A1, TIPARP, WDR33, ALG1L1P, POLD1, NSF, NUS1, EIF4A3,
SRSF7, RPL5, RPF2, NGDN, RPS21, WDR75, PPP1CA, CCT8, RPL22, PNO1, RPS11, RPL34, ACTR3, UPF2, DONSON, CCT6A, HNRNPK, CCT3, PSMB3, LAS1L, PPIL2, DKC1, SNRPD1, YARS1, CDC20,
SNRPD3, MPHOSPH10, LCE1A, PPP4C, TRMT112, RGPD2, NOL6, EIF1AX, SRBD1, RPS18, GGTLC2, FERMT2, RPL32, PSMB5, BMS1, NUCLEOLIN, FAU, SRSF3, H2AC16, SARS1, SSX4, COPB2, EIF4E, DNM2, SF3B5,
RPP38, ANAPC1, PMF1, BYSL, RPL19, RPS23, PMPCB, FNTA, SOD1, RPS12, RPS28, KIN, VCP, RPS3, FCF1, AKIRIN2, TMA7, POLR2A, POLR2F, ABCE1, GGPS1, CHEK1, GTPBP4, RACK1, RPS13,
RABL2A, CTDP1, PRPF38A, TICRR, RRP9, RPSA, ABCB7, HARS1, DDX56, RPL36A, PAM16, SBDS, AK6, ACTL6A, GPX4, RPL23A, MED6, SSU72, SNRPE, H2BC7, POLR2H, ETFRF1, DAD1, AMY1B, CDC16,
CSE1L, RPS25, RPL23, PRELID1, RPLP2, PHB1, PAFAH1B1, LSM5, PRPF31, RPL27, CDC27, NSA2, PRMT1, RACGAP1, EIF1, LONP1, CDC42, RRM1, UBB, RBX1, TMSB15A, CENATAC, UBE2C, DDX59, NAPG,
PSMG4, GTF2B, MED28, PRPF19, CRIPTO, UBE2D3, DHDDS, PSMC2, ITGB5, PPP2CA, CRNKL1, MDN1, KIF11, SNUPN, RPL35, MAD2L1, TRAPPC8, RPS6, YBX1, DPH3, NCAPH2, BIRC5, NOL12, DHX36, UTP20,
USP7, CDC26, TINF2, EPRS1, GINS1, CARS1, KIF23, DARS1, TARS1, SF3B3, ORC6, GABPA, MED11, SF1, UTP25, DUT, CENPM, POP4, RRN3, DDX18, RPS27A, INTS9, RPAP1, NAA15, PFDN2,
EEF1B2, NUP50, CENPE, RMP64, DIMT1, RPL11, PSMA2, VPS25, RPS9, PSMB2, TUBA1B, RANGAP1, EFTUD2, MED20, NOP56, IMP3, RPLP1, TSEN34, DDX21, AURKA, NAA50, EIF3E, KRTAP5-10, CDC45, OSGEP,
RAC1, SPDL1, CDC7, ZBTB35, KAT8, RTF2, TUBB, SRP19, RPL28, COPA, CENPC, NIFK, RAD51, SLC35B1, LSM14A, TEAD1, MED14, COPE, TOMM22, POLR1E, GINS4, CENPW, RPS8, HSPA9, TP53RK,
GRWD1, AQR, CDC123, SEC61A1, WDR18, EIF3D, TBC1D10C, IK, PRPF4, CCNK, DHX15, DYNC1I2, PDCD7, RPS14, PGGT1B, SRP9, GPN2, POLR2E, INCENP, AAMP, DHPS, RPF1, NDOR1, SUPT6H, LSM7,
CINP, MTBP, IFITM3, CENPQ, ZNG1A, RPS15A, CDK9, SNAPC4, CPSF3, PMF1-BGLAP, NDUFAF1, TRAPPC3, PSMB7, IMP4, COG3, MCM2, PSMD3, NOL11, NAT10, GTF2E2, ARFRP1, RIOK2, RTCB, EIF6, MCM6,
ATMIN, RFT1, NEDD8, RPL35A, LARS1, SKIC8, CKAP5, USP17L5, CWC22, ZC3H8, PSMD4, KRTAP9-6, DEXI, NUTF2, LUC7L3, TSLIG3B, EIF4A1, HEATR1, CDC5L, ANAPC4, RUVBL2, LSM4, TTC27, RCC1, NOL7,
UBTF, UTP11, RPA3, TUBG1, PPP1R7, SNAPC3, MCM5, TOP3A, RPS16, INTS6, LDHA, DTL, DDB1, PYROXD1, MRGBP, H3C14, TUBGCP6, U2AF2, BNIP1, TIMM9, SSRP1, PSMA5, RINT1, TRAPPC2, SF3A3,
ALG14, EIF2S3, RBMX, UBE2S, NUP155, KARS1, MED4, RASA4, ALYREF, GTF2H2C, H2BC9, PLK1, DDX6, CDK4, QARS1, SRSF2, MDM4, PSMD6, TOP2A, PSMD12, NPIPA5, TUT1, NOLC1, MTRF1L, TCOF1,
AURKB, RHOQ, RBMXL1, STRAP, NRF1, FBLIM1, SRSF1, MCTS1, KRTAP19-3, CENPN, NUDT21, GAR1, SPCS3, SUMO2, WDR74, ATP6V1B2, PLK4, IFNA1, RRP12, LTO1, PPP1CB, DDX27, RPS10, FSAF1, TAF6,
INTS2, BOP1, EIF2B3, NCBP2, MED22, BRIX1, CDC23, AFG3L2, PSMA7, RNMT, PSMC4, USP39, NUP133, LSG1, MMS19, RPL17, PDPK1, HSPA8, RRP15, PSMD2, HNRNPU, UFD1, ELMO2, CNOT3, TTC1,
SMC5, PTPN11, NVL, SCGB1C1, TXNL4A, DYNLRB1, KLRC2, ILF2, NCAPG2, CEBPZ, ELP4, TBCB, DDX47, SNW1, SENP6, RPS20, DHX37, PSMG3, MRPS21, GPN1, RAD17, UXT, ATP5MG, PGAM4, EIF3I,
VARS1, SACM1L, IFNL2, AATF, GRPEL1, SNRNP27, RRP7A, CDK11A, PABPC1, NOP14, DNTTIP2, RSL1D1, COPZ1, NOL10, URB1, 729574, NCAPG, PRPF3, NUFIP1, VCX2, VCX, CLTC, TSLIG1, ARL2, SKA1,
RAB28, XRCC3, PSMC3, HINFP, PSMG2, TBL3, RIOK1, ELP1, COX20, NSL1, SAP18, KDM5C, SNRPD2, DBF4, HJURP, OTUB1, WDR3, POLE2, GTF3C2, XRCC2, PNN, PMPCA, OGT, RAN, RBM22,
PHB2, RBM17, PRAMEF5, LSM12, FANCD2, ATP6V1A, POM121C, HAUS2, KRTAP10-4, RBBP6, SUPT16H, CTAG1B, PRPF40A, EXOSC4, PAK1IP1, NOP9, PIGY, SEC61G, SYNCRIP, SLBP, PTPN23, KPNA4, NBPF4, KRR1, RRP1,
UTP18, ZCRB1, SNRPB, RNF113A, PLK2, NELFB, ATP6V0C, PRAMEF6, NKAP, SLU7, GTF2E1, RPS24, PDCD11, GTF3C4, POLR2G, NLE1, DDX51, MARS1, BTF3, RHEB, GTF2H3, NIP7, TTC4, IPO13, EWSR1,
PPP1R2, PRCC, MCM3, DDX49, RSPH10B, RASA4B, EIF2B5, CHMP7, PRIM1, ELOB, RPLP0, CSNK1A1, AHCTF1, POMP, NUDT4, RPL14, NUF2, TRNT1, ATP6V0B, ENY2, MRTO4, TUBGCP5, NDC1, LCE1F, METTL15,
NUP160, UPF1, DNAJA3, POLR2D, YJU2, APEX2, POLR1H, PRAMEF11, CFAP298, NIT2, GNL2, RNPC3, LPAR1, ATP6V1G1, KRTAP4-11, TAF1B, SNRNP25, LSM2, SNAPC1, MCM7, POTEF, PUM3, BAZ1B, SCFD1, RBBP4,
EIF2S1, CHMP4B, POP1, EXOSC7, XRCC5, POLR1C, NDC80, PDCD5, PRPF38B, NAPA, PDS5A, ELAC2, COPS2, AARS1, GNL3, OLA1, LSM3, KMT2A, LIN52, DCLRE1B, FAM32A, AKAP3, NBAS, ACTR8, SEC13,
POLR2L, INTS8, SAE1, SRP68, CDT1, LETM1, COPS5, GTF2IRD2B, RAMAC, ING3, ATP6V1E1, GEMIN6, C12orf75, USP5, MCM4, OGA, HDAC3, CCNH, SLC25A38, UBA6, MSTO1, TUBA1C, NAA20, PIK3CB, EFL1,
CLSPN, HEPN1, ESCO2, COMMD3, KCMF1, FIP1L1, MRPL34, SNRNP200, WDR1, KRTAP5-6, DPAGT1, DNAJC8, OPA1, TCP1, MAPRE1, ALG1, NSMCE3, DYNC1H1, GNA12, TUBGCP3, NUP43, MUC20, PCBP2, C1D, PWP2,
ETF1, CTCF, PSMC6, EIF5, PABPN1, PRAMEF22, HAUS4, MZT1, HAUS3, MYH9, MCM3AP, WEE1, WDR12, TMEM258, POTEJ, POLR3A, GCSAML, WBP4, SF3A2, RBM25, SUCLA2, NCKAP1, PRC1, RBM39, PCBP1,
MT1HL1, CIAO1, GABPB1, DHX16, EXOSC3, WBP1, NUP205, SPC25, CCT2, EIF5AL1, USP1, CRCP, WDR77, ATP6AP2, GTF2H5, POLA2, SMC2, SUGP1, SLC39A7, INTS7, SPRTN, MRPL41, AIRIM, DCTN3, TRAPPC11,
CLNS1A, C19orf53, ABRAXAS1, U2SURP, CIAO3, EBNA1BP2, SPRR1B, TRIM73, MAD2L1BP, SYS1, YPEL5, EIF3CL, TPT1, GTF2IRD2, HAUS8, MPRIP, RFPL4A, ANKLE2, PFDN4, TTI1, PPP1R10, RPL26, SSX1, SAMM50, TSEN2,
TSR1, SHOC2, FTSJ3, ILF3, GINS2, HAUS7, POLR3F, DHX9, PARL, VPS54, PSMD11, SRF, DDX54, TPR, VPS28, ITGAV, USPL1, HNRNPC, H3C13, XRN2, EIF2B2, MATR3, ZNF574, JMJD6, BRD2,
KRABD4, RBBP5, PHAX, RSPH10B2, PPM1G, PWP1, NRDE2, PCID2, METAP2, RPL37, CLP1, CIAO2B, DDX10, NOL9, TONSL, PRPF8, BUD31, NT5DC1, ZNF658, CTR9, SMARCA5, RUVBL1, PPP1R12A, ZNF286B, PSMB6,
PCF11, NOPCHAP1, ZNHIT3, DEFB114, KIF4A, TBCA, SON, PRR13, BRI3, EIF3C, RABGGTB, TEX10, RPS2, CEP192, EAPP, NUP85, CDC37, RFC5, UTP4, PPM1D, PNKP, BTF3L4, COPS6, FDX2, CMTR1,
ARPC2, CDC73, TXNL4B, NCBP1, THG1L, RPN2, MRPL45, WDR25, PFDN1, MYC, HCFC1, IGLON5, KRTAP5-1, SMNDC1, ZCCHC9, KPNB1, DDX20, PSMC5, BDP1, HYPK, LAGE3, RPA2, MIX23, PPP2R2A, SRSF11,
ESPL1, GARS1, KLF16, TARDBP, ABCF1, RPS27L, ARCN1, PRMT5, LIMS3, SART1, SRSF10, STRADB, SS18L2, TRIM49D1, SPTLC1, VBP1, HUWE1, URB2, POLR2I, HTATSF1, NUP214, ELAVL1, DDX55, TRMT5, TMEM183A,
WDR73, KRTAP10-3, VPS35, NUP98, MAP1LC3B, MMS22L, LTV1, U2AF1, H3-4, CHAF1B, SPC24, PREB, RMI1, TFIP11, INTS3, MORF4L2, DOCK5, MZT2A, INS, RAD51D, SIGLEC11, TMEM14B, TUBE1, NSMCE2, SNAPC2,
ELP5, NDUFB9, WDR82, MAGEA6, AFG2B, DCTN2, ZZZ3, AKTIP, QRSL1, ELP6, THOC3, BTBD7, TOE1, GFER, BAP1, TERF1, PICALM, UQCRH, SRP72, MORF4L1, TMA16, DYNC1LI2, POLR2K, PDCL3, ELP3,
NOM1, SSB, CSTF3, MCMBP, CDH2, H2BC15, PRP4K, METAP1, PSMD1, PFN1, UBR4, ADH5, RARS1, SDE2, H3C8, TAF1C, XPO1, MED31, ATP5F1D, NAA25, SYMPK, BCAS2, PFDN5, LYRM2, CPSF6,
DDX41, KIAA2013, ARPP19, ATP6V0D1, EXOC2, MFN2, HSCB, POLR1A, DGCR8, SNRPB2, RAB40A, NAIP, SRPRB, YKT6, RNF8, RBM14, ZNF285, DCTN5, H2AJ, SMC6, COG6, MASTL, NAA10, BTAF1, ACSL4,
CITED2, MBTPS1, RRM2, TUBB4B, POLE, LIG1, THAP5, TFDP1, WDHD1, FANCI, ZNF407, TRIP13, F8A3, MRPL10, ZNF492, TOMM40, ANKRD11, PINX1, TRIO, SDHC, ANAPC2, H2AC15, GTF2A2, TEX28, LYRM4,
PDCL, INTS11, DSTN, BRF1, STX5, TRAPPC5, ORC4, CDIN1, IMPDH1, SUPT4H1, THOC5, DDOST, WDR36, ORC1, BRF2, CAPZB, RPL24, PNMA6A, ERCC2, RPL18, PPP2R1A, GEMIN7, PRPF18, ATP5PF, CHAF1A,
ALG11, CRCT1, PKM, EIF4G1, COIL, H2AC17, KRTAP12-4, BCL2L1, KRT81, SKA3, MOCS3, SPANXA2, DAP3, UBA2, BANF1, DYNLL1, DR1, NDUFB3, EIF2B4, UBE2M, SSX2, DDA1, RBM19, CENPS-CORT, YAE1,
TRAPPC1, VOPP1, UBE2N, DENR, CTU1, ATP5PO, PPIL4, PIGC, SEPSECS, IGBP1, PYURF, SLC25A53, CDC6, MAT2A, SOFU1, EIF3J, ETS1, RPP25L, SGO1, TMEM50B, PABPC1L2B, CFAP20, LGALS9C, VPS45, ATP5MC2,
EIF3A, ATAD1, PSMD14, PNPT1, ICE1, PPP1R11, CIAO2A, RABGGTA, AGAP7P, PLRG1, RMP24, EXOC5, CTNNBL1, POLR3C, UTP15, EXOC3, NDE1, WARS1, RFC4, PPP1R8, KANSL2, MED17, SMG6, EXOSC2, TOPBP1,
USP37, ERCC6L2, OSTC, PTMA, DSCR4, TIPIN, EXOSC1, EXOSC8, CENPF, AK4, NPHP3, NMD3, NEDD1, DDX3X, COX6B1, INTS12, ANAPC5, GEMIN5, RTF1, CHMP6, ESF1, ZFP36L1, PDCL2, ARL4A, KRT33A,
FBXO5, ACTG1, BUD23, ZNF141, ZNHIT2, POP7, RPE, INO80, TOP1, MCM10, GTF2H4, TAGLN2, LCE5A, DCTN4, MESD, SUMO1, RAB6C, URI1, SMS, DHX8, RAET1G, RPS29, IQCB1, WDR55, ANGPTL5,
KRTAP10-10, FXN, BMPR1A, DCTN6, CDK2, NOC4L, PSMA4, DDX24, CDC25B, NUDC, H2AC6, MED24, ATXN7L3, USP8, SDAD1, NPM1, RPA1, UBE2Z, TSLIG2, DDX52, ATF5, CENPU, PTMS, CENPL, EGR2,
DHFR, NOP2
